Organism: Homo sapiens
Source: Enrichr library LINCS L1000 Chem Pert Consensus Sigs
Set type: genes differentially expressed after treatment with a drug or compound
Resource: https://maayanlab.cloud/sigcom-lincs/#/Download

Up-regulated or higher (247):
CRABP1 DSP HSPA6 CHST1 TOR1A GNA15 MT1X MB BHMT CCN2 IER5 SPRR3 BAG3 IVNS1ABP SPINK1 CXCL14 ARHGDIB SCGB1D2 KLF4 ZFAND5 HPGD APOD PIM1 IGFBP3 KRT6A
FBXL12 YTHDF1 CTSG LASP1 ARPC5L CRYBG1 CDH1 TOR1B TBX2 PITX1 FERMT1 NPR1 SIX2 CBR3 CYP2A6 ECM1 CALML3 RFTN1 GPX2 PPP1R3C FBL CAV1 FAIM CCT8 HMOX1
RIPK4 ZIC1 U2AF1 IGF2BP3 EFHD1 NRCAM RND3 SRGN MCM7 EPHA2 CRIM1 SLC35G2 ELK3 FZD7 PTPN13 PWP1 EDN1 FABP7 TDG CYTL1 FGB SALL1 INA AQP3 PERP
EDNRB TNNI2 MMP7 SLN TENT4A POSTN KRT23 CDC42EP1 CRY1 INHBB CMAS PRSS23 FGFBP1 SHB TF LY6D LMOD1 MEAK7 PAWR TLR4 PPP2R3A LYPD3 CX3CR1 AMOTL2 ADGRG1
KRT20 MT1HL1 S100A7 BTG1 BMP2 FAM110B KRT15 CTSD NID1 NES PLAAT3 PPP1R15A MCM6 SERPINB2 TM4SF1 PSMD11 TFPI HSPA1A SEMA4C DKK1 LOXL2 FNDC3B UNG CALB1 ACTA1
MYL2 COL3A1 SIK1 TUBB3 A2M CHRNA1 WASHC4 TACSTD2 THBS1 CCNB1 INAVA MT1G SLC43A3 MYL1 PLEKHA5 CYP4B1 ZNF706 MYBPC1 PDLIM5 CXCL5 KLF11 ID3 GCLM PADI2 INSM1
CX3CL1 DLC1 MT1H TUBB4B TEAD4 TXN MAN2A1 ACTC1 MT1E TNNI1 TNFRSF11B TNFRSF1A SPINK2 ADAMTS5 ARHGAP32 PDZK1IP1 HOPX PHLDA1 KCNJ16 SDC1 KRT7 ADCY2 HOXB2 CRYAB FHOD3
KRT19 RBMS1 COL1A2 CEACAM5 IGF1R YBX3 SPRR1B LGR4 CXCR4 ERP44 TNC CFH TP63 LIMCH1 CKM ASS1 HOMER3 E2F2 CYP26B1 SCGB2A2 PVALB STC1 NEBL FLNC DIPK1A
CALML5 RTN2 KRT16 STAB1 TRIM29 TFRC PLK2 TPM3 MUC2 FCGBP MYO1B RHCG IGFBP4 ACTG2 FRZB TNNC2 ID2 RRS1 PBX3 ASPN CBR1 CCN1 KCNK1 HEY1 CHAC1
JAG1 KLHL41 KRT14 FOXF2 PCNA FST KRT13 KLF6 PLK1 SMAGP PLXNA1 DUSP1 MT1F ADGRG6 HMGB2 SLC38A2 LSM5 TNNT3 PODXL AMIGO2 GNG11 PDGFD

Down-regulated or lower (242):
ABAT ABLIM1 ACOT7 ACSM3 ADD3 ADO AGR2 AKAP11 AKR1C3 ALCAM ALDH18A1 ALDH2 ALDH6A1 ALDOC ALOX15B ANKRD10 ANXA3 ARG2 ARL3 ARMCX6 ATP6V0E2 ATP6V1B2 ATP8A1 BBS1 BDH2
BEX1 BEX3 BTBD1 CAMP CCDC86 CCDC92 CCP110 CDKN2C CDKN3 CEACAM6 CEACAM8 CHI3L1 CLGN CLMN CNTNAP2 COG5 CPD CPE CPM CRYL1 CSAD CST3 CTSK CUX1 CXCL13
CYFIP2 DCK DCXR DDHD2 DEFA4 DENND5A DHCR24 DLD DNAJA3 DNM1 DYNLT3 ECI2 EGR1 EGR2 ELOVL5 ENPP4 FAM171A1 FBXL5 FGFR3 FHIT FKBP14 FNDC3A FOXJ3 FRY GCA
GGPS1 GLUL GPD1L GPX3 GSTM3 GUCY1A1 HBB HMGCS2 HMGN5 HOXC10 HOXC6 IFI44L IFI6 IFT122 IGFBP2 IL13RA2 IL6ST IQGAP2 IRF8 ITPR3 KDELR3 KIF1B KLF9 KLHL27 KRCC1
LAMP2 LAMP3 LANCL1 LEF1 LGALS1 LGALS3BP LRBA LRIG1 LTBP3 LTF LY75 MAF MAGEA3 MAGEA6 MAGED1 MAGED2 MAOB MAP7 MICB MMD MME MMP9 MN1 MSRB2 MTA1
MXRA7 MYRF NBPF10 NCOA1 NDUFA3 NFIL3 NHERF1 NIPSNAP1 NISCH NME4 NME7 NNT NOTCH2NLA NPC2 NR3C1 NRGN NSMF NUPR1 PALLD PEX11A PFKM PHGDH PI4KA PIGB PIGK
PIK3R1 PIN1 PJA2 PNKP POMZP3 PPIE PPP2R5C PRAME PRKACB PRKAR2B PRKCB PRKCZ PRSS8 PSTPIP2 PTGDS PTGS2 PYCR1 QPRT RABGAP1L RAP1GAP2 RBM34 RBP1 RCBTB1 RDH11 RETREG1
RHOA RPA3 RPS6KC1 SAT1 SCD SCG5 SELL SERINC5 SERPINA1 SERPINA5 SERPINE2 SESN1 SFRP1 SFRP4 SHTN1 SIDT2 SKP1 SLC15A2 SLC19A2 SLC22A5 SLC26A2 SLC37A4 SLC39A6 SLC44A4 SLC46A3
SLC7A7 SLC7A8 SLC9D1 SNX1 SOCS1 SOD2 SORD SORL1 SPAG4 SPON1 STEAP1 SUCO SULT1C2 SYNE2 SYT1 TBC1D8B TCAF1 TCFL5 TIMM9 TMEM168 TMSB15A TPD52 TPP1 TREM1 TRH
TRIB3 TSC22D1 TSPAN13 TSPAN6 TTC3 TWIST1 UAP1 UBXN2B UGCG USP7 VWA8 XYLT1 ZBTB18 ZBTB38 ZNF184 ZNF467 ZNF587

Gene list: WP-1066
